HSF1 KO MOUSE GSE41005 CREEDSID GENE 2143
Mus musculus, Enrichr library TF Perturbations Followed by Expression

Study: GSE41005
Set type: genes differentially expressed after knockdown, knockout, mutation or overexpression of the named gene
Resource: http://www.ncbi.nlm.nih.gov/geo/

Up-regulated or higher (240):
Gbp3, Psmb9, Irf7, Gpr171, Slc44a2, Ctse, Ccndbp1, Gnai2, Ifit2, Psap, Phlpp1, Ms4a1, Arl6ip5, Arhgef1, Rpl8, Nfe2l1, Irf9, Heca, Ecm1, Calr, Rabac1, Cd28, Eef1e1, Snord47, Dgka,
Bach1, Ighg1, Plaat3, Parp9, Ccl5, Ifi30, Skil, Ifngr1, Parp14, Btla, Sat1, Gdpd3, Zmpste24, Cd79b, Jarid2, Rpl4, Cotl1, Sesn3, Daxx, Gbp2, Rplp2, Sidt2, Smap2, Nlrc5, Tspan13,
Rftn1, Nr4a1, Cnn2, Dtx3l, Mbnl1, Arhgef3, Il18r1, Mreg, Ccr7, Ywhaz, Snhg8, Kbtbd11, Zbp1, Rpl35a, Cd52, Tmem123, Tmem71, Tmsb10, Cyba, Gstp1, Ndufa13, Bach2, Efhd2, Iqgap1, Stk17b,
Cd5, Fxyd5, Swap70, Cd83, Uba52, Mcl1, Hmgcs1, Stat4, Arhgdib, Srrm2, Lsp1, Psenen, Pkib, Ighm, Msn, Pou2af1, Emc2, Evl, Sh3bgrl3, Pttg1, Selenow, Isg15, Ctss, Nsfl1c, Tbx21,
Helz2, Vps28, Sdhb, Irf1, Rpl36a, Actg1, Wars1, Klf2, Rtp4, Cd79a, Gimap6, Lgals9, Cnp, Btg2, Rnf19a, Mir17hg, Crlf2, Shisa5, Amfr, Selenop, Clk1, Itm2b, Tmem50a, Ly86, Irf2,
Samhd1, Rpl34, Oaz1, Cdc42se2, Ubc, Tgfb1, Fdps, Phc2, Aurkaip1, Srgn, Paip2, Pdcd4, Rgs10, S100a11, Cd74, Ifi211, Plcxd2, Mat2b, Irgm1, Stat1, Ucp2, Nfkbia, Lrp10, Adat2, Izumo1r,
Rplp1, Fth1, Ltb, Selplg, Sqle, Coro1a, Itm2a, Cd3e, Saraf, Tmbim6, Rpl11, Jak1, Gabarap, H2az1, Iglc2, Plgrkt, Isyna1, Dock11, Itm2c, Rpl28, GIMAP3P, Ptprc, Cd3d, Cytip, Cyb5a,
Clic4, Ets1, Rpl13a, Macroh2a1, Sqstm1, Tapbp, Birc3, Txnip, Sell, Tnfrsf9, Ago2, Hdac7, Ifi209, Gbp7, Ikbke, Ly6e, Cd27, Dazap2, Jchain, Xaf1, Nfkbie, Marcks, Atp11b, Rplp0, Laptm5,
Gimap8, B4galnt1, Ifi35, Ephx1, Tmem87a, Gbp6, Birc2, Egr1, Cd274, Gpsm3, Clec2d, Tap2, Psme2, Cox7a2l, Tpm3, Gltp, Atp6ap2, Casp8, Irf8, Ifit1, GVINP1, Ifit3, Limd2, Gnb2, Nmi,
Ypel3, Fau, Akr1a1, Eno1, Cd2, Rasa3, Spry1, Vcp, Dbnl, Gmfg, Gimap4, Poldip3, Samd9l, Zfp36, Plac8

Down-regulated or lower (264):
Slc25a33, Polr1d, Manf, Rsl24d1, Hspe1, Snrpe, Clptm1l, Rangrf, Chordc1, Gtpbp4, Rpl7a, Kars1, Hspa1b, Nop58, Rrp15, Lta, Snu13, ADSS, Timm17a, Srsf10, Cxcl2, Mrfap1, Csf2, Batf, Nop56,
Ube2d3, Lad1, Bst2, Dusp6, Rexo2, Cct5, Cct7, Cdk2ap1, Qdpr, Hif1a, Mrpl20, Pa2g4, Rgs1, Mrpl12, Ubqln1, Kti12, Anp32e, Hspd1, Pgk1, Ranbp1, Atp6v0c, Tmem33, Fasn, Ran, Sco2,
Grpel1, Ndufaf4, Cct3, Pkm, Coro2a, Ccnd2, Ubxn4, Gtf2f2, Atad3a, Bax, Nhp2, Brix1, Chsy1, Rps27l, Rbbp7, Uqcrc1, Stip1, Afg2a, Pfdn4, Cct4, Ddost, Pla2g12a, Hsp90aa1, Tuba4a, Ccl3,
Gar1, Glrx5, Rrp1, Gzmb, Dkc1, Prmt1, Swi5, Btf3, Cct2, Il17a, Rps8, Pabpc4, Eif1, Dnaja1, Nfkbid, Snrpf, Tars1, Chchd2, Canx, Tcp1, Ifrd2, Ivns1abp, Eif5a, Ddx39a, Srsf9,
Hnrnpu, Acot7, Serbp1, Gcsh, Cct8, Magoh, Hnrnpa3, Ybx3, Hsph1, Atf3, Ak2, Pno1, Cd8b1, Nutf2, Atp5f1b, Rbm8a, Ifng, Hnrnpf, Gars1, Ptges3, Nudc, Cox6c, Hk2, Bola2, Eif2s2,
Bcap31, Romo1, Rpl36al, Rpl10a, Hsp90b1, Eif2b3, Polr1b, Banf1, Ftsj3, Gapdh, Trim28, Lyar, Mrps12, Cox7a2, Il13, Capzb, Cycs, Rps9, Snx3, Mthfd1, Erh, Aimp2, P4hb, Pgam1, Snrpb,
Polr2k, Il3, Syncrip, Cacybp, Gpr18, Timm23, Rsl1d1, Snrpd1, Emg1, Noc4l, Dnajb1, Hint1, Dis3, Cct6a, Rps27a, Cish, Xcl1, Fbl, Myc, Nifk, Mat2a, Shmt1, Baz1a, Mcm2, Cd48,
Odc1, Srsf2, Tomm40, Cxcr6, Naf1, Psmd12, St13, Pabpc1, Fabp5, Il4, Amd1, Ccl4, Rrp9, Utp4, Cdc42, Mrto4, Rrp1b, Ccl1, Cks2, Set, Eif6, Psmb5, Tfdp1, Wdr3, Ahsa1,
Slc39a7, Ldha, Crabp2, Rab8b, Timm10, Nme1, Srm, C1qbp, Slc16a1, Med30, Eif3a, Rpn1, Nsun2, Cd8a, Eif3c, Chchd1, Rps11, Sf3b6, Lgals3, Mogs, Nop10, Hspa8, Tkt, AHSA2P, Pepd,
Sfpq, Adsl, Mrps6, Snrpa1, Nucleolin, Npm1, Wdr43, Ssb, Aars1, Eif3g, Tnfrsf14, Nudt19, Jpt1, Naca, Tomm5, Il2ra, Hnrnpab, Skp1, Tomm20, Ddx21, Sf3b5, Rbpj, Pfdn6, Hsp90ab1, Hsf1,
Morf4l2, Fkbp4, Pdcd5, Lap3, Gpx1, Mybbp1a, Dars1, Tnfsf8, Dnttip2, Gfi1, Hprt1, Ifrd1, Hnrnpa2b1, Bccip
